Organism: Homo sapiens
Source: CM4AI KOLF21J CRISPRi Gene Perturbation Atlas, Harmonizome

Up-regulated genes (226):
CRX FAIM2 MEI1 CEP164 CXCR5 FNIP2 PLLP KSR1 PARP4 GSTT4 MIA MDFIC2 PLA2G15 RBM45 S100Z ZNF596 KCNA1 OCM PNPLA3 ARHGAP20 NSG1 ANKRD22 GALNT9 LRRC32 SPATA22
MGAT5B NLRP5 BCL9L DDX50 OPRK1 RNF11 COLEC10 ETDC ZNF804A IL16 LYLDT1 CXorf65 ASB16 MIP ERAP2 ARHGDIA RNASE13 WDFY4 PSG4 CARNS1 RAC2 STAP1 SH3RF3 TIGD2 KISS1
SLC11A1 HPCAL4 CCN5 HAO1 PPP1R21 RPAP1 POLR3K PALB2 SELP DNAH12 PSMA3 CLDN2 C1QTNF9B PAX3 PPIF CCDC9B SPAM1 GOLGA4 ROBO4 SLC12A3 SCNN1B NXPH3 FIGN COMMD8 GALNT13
FMR1NB LRRC46 TMEM156 P2RY4 GP1BB TMEM191B KCNAB2 SIX6 VENTX FAM90A11 SEPTIN14 SPDYE4 HHATL CHID1 FBLN5 ARGFX CDH5 DNAAF6 TDO2 MAGEA10 PLA2G2C SPMIP1 CFB DPPA3 SLFN12L
DUXB SERPINB3 MISP OR7D2 DHRS9 SPMAP1 ZNF624 SIGLECL1 SPEGNB NFE2 MEOX1 SCNN1G NRXN3 AGAP5 PNMA8C TMEM89 ALDH3B1 PCDHGA4 ZPLD1 CXCR2 TEX29 GBP2 C6orf118 CCBE1 XKR3
IL23R EYA3 FBXL22 RIMKLB SEPTIN6 SLC25A31 SRSF3 PCDHGA2 TCP10L CDRT15L2 SPDYE9 ABCA8 GGN SIX2 BEND4 B4GALT1 TMEM275 ZBED6 PRR35 OTC PLVAP MPL SIGLEC7 ZNF148 THRSP
OR2AJ1 STPG3 TMA7B CCR3 LRRD1 ELOA2 HS3ST6 FGB MYOM3 TUBA3E LBHD2 RFX3 ZNF80 CLCN5 UTS2R ZNF366 NXPE1 PRAM1 MYPN AKR1C2 NMUR2 DDX53 HMGCR TNFRSF6B MYH6
SLC5A1 TSPAN19 ISL2 KLRF1 STS OR11H4 CER1 WNT6 NKX2-5 DSG3 P2RY6 TCIM EHD3 TAF7L TEX10 RLIM NHERF2 ZNF268 TF LCN12 ENDOU MTNR1B CLEC4D P2RX2 SERTM2
ADGB C2orf66 RGSL1 NT5E KCNJ15 ALDOB PRRT1B CYP26B1 LY6H FOSB OR9A4 C10orf53 NPAP1 COMP HAO2 TMIGD2 GDF10 SERPINA6 LIX1 DSG1 SHE CDC37L1 SPATA46 PATE1 GABRA4
TAS2R10

Silenced gene: UBE2J2
